Organism: Homo sapiens
Source: Harmonizome dataset CM4AI KOLF21J CRISPRi Gene Perturbation Atlas
Set type: gene perturbation
Association: gene-gene perturbation associations by differential expression of gene A following perturbation of gene B
Measurement: gene expression by RNA-seq

Increased expression (219):
C5orf58 SLC6A4 CHRND NIPSNAP3B RAI2 BSND SPINK4 CYP2E1 HCRTR1 TSGA13 CFAP74 ZNF285 GPR75 POMC PCDHA6 PCDHA2 ACTL10 RLBP1 ERVMER34-1 FPR3 RAET1G PIGS PCDHB7 TMEM151A CSTL1
LCN15 CPB2 DAB2IP GMNC VCX SP6 OIT3 ITIH4 PRR22 MS4A15 C9orf152 TRPV6 KCNJ4 CACNA1I SSMEM1 LILRB3 GPR26 REN GCKR CXCL2 TRPV3 PRR29 TUBA3E SPMIP10 ANGPTL8
EIF2S3B RAG2 PLN OR2T8 GRID1 CSGALNACT1 SMPX MYPN PLAAT4 CCN6 CARMIL3 THSD8 LOC124903233 RHEX TEX46 DEFB131B CATSPERZ DIPK1C JAML AJM1 GC GRAP SPATA22 PRRT1 SLC45A2
OR2A12 SIM2 TMEM235 NR1I3 MEOX2 LIX1 FCGR2A C1QTNF8 CACNG2 CAPN8 OR51M1 MAGIX DLK2 DLK1 PRG4 ASIC4 COX8C GPR85 SAMD15 CCR6 CMTM2 CRYBB3 ANKRD65 DCLK3 JSRP1
GOLGA6C HPX C16orf78 CBX8 VNN1 KCNS1 CHST5 PHOSPHO1 TTBK1 MBOAT4 GP1BA FNDC1 CYP8B1 SHOX2 KLHL1 TBXA2R FAM209B DRD4 DAW1 PGR CALY LEUTX IGIP ADCY4 HPGDS
EIF4E1B DAPL1 CTXN2 CTXN3 CHI3L1 CDK20 THBD C8orf89 ZFP92 SAMD7 ANTXRL PTPN20 UPK1A FOSB CELA2B TMPRSS15 NEFH AOC1 TGM6 PADI1 NR4A3 POLL CNDP1 ANGPTL5 PRDM1
TMEM213 ALDH8A1 MMP13 LKAAEAR1 AHSG GPNMB STEAP4 PPP1R3A LVRN MAPK15 A1CF TBC1D28 ADRA1D PRSS51 NRG2 RNF222 ABCA4 ADCK1 PSMB5 PRB3 LATS1 RETSAT RARG CACNB1 SCN1B
SLC22A2 DDIT3 EIF4EBP2 TVP23B TMEM123 RFX3 PCBP2 RTN4R TMEM132D AGPS MAP6 DMPK SCAF1 C3 PSMC3IP NPC1 ACADL ANXA9 RANBP9 TMEM154 BTBD6 BRME1 MEIS3 SRM CCDC181
HUWE1 PPP2R5C ZNF839 DNAJC9 TRMT5 ZDHHC3 REPIN1 CAMKK2 PYGO2 RIPOR3 PET100 MCAT ATXN1L ANGPT2 SSRP1 VCP ACAT1 PPP2R1A RTL10

Decreased expression (103):
- AGA-DT (AGA divergent transcript)
- JOSD2 (Josephin domain containing 2)
- NCMAP (non-compact myelin associated protein)
- CD160 (CD160 molecule)
- WNT3A (Wnt family member 3A)
- ZBTB42 (zinc finger and BTB domain containing 42)
- GSTM2 (glutathione S-transferase mu 2)
- TNC (tenascin C)
- SLC5A11 (solute carrier family 5 member 11)
- SLC2A14 (solute carrier family 2 member 14)
- TDRD7 (tudor domain containing 7)
- PGAM2 (phosphoglycerate mutase 2)
- COLQ (collagen like tail subunit of asymmetric acetylcholinesterase)
- RAC2 (Rac family small GTPase 2)
- TRAF3IP3 (TRAF3 interacting protein 3)
- BCAS1 (brain enriched myelin associated protein 1)
- COL5A1 (collagen type V alpha 1 chain)
- ABCC3 (ATP binding cassette subfamily C member 3)
- DNAI1 (dynein axonemal intermediate chain 1)
- TMEM272 (transmembrane protein 272)
- CHCT1 (CHD1 helical C-terminal domain containing 1)
- H2BC3 (H2B clustered histone 3)
- TRAPPC14 (trafficking protein particle complex subunit 14)
- ODAD1 (outer dynein arm docking complex subunit 1)
- NECTIN4 (nectin cell adhesion molecule 4)
- SLC7A14 (solute carrier family 7 member 14)
- IRF2-DT (IRF2 divergent transcript)
- TMEM196 (transmembrane protein 196)
- ZNF441 (zinc finger protein 441)
- MVB12A (multivesicular body subunit 12A)
- SAMD10 (sterile alpha motif domain containing 10)
- PRR4 (proline rich 4)
- OVOL3 (ovo like zinc finger 3)
- FLT3LG (fms related receptor tyrosine kinase 3 ligand)
- PIK3CD (phosphatidylinositol-4,5-bisphosphate 3-kinase catalytic subunit delta)
- TANK (TRAF family member associated NFKB activator)
- CHIC1 (cysteine rich hydrophobic domain 1)
- WFDC8 (WAP four-disulfide core domain 8)
- SLC6A15 (solute carrier family 6 member 15)
- PLET1 (placenta expressed transcript 1)
- ABTB1 (ankyrin repeat and BTB domain containing 1)
- CAMTA2 (calmodulin binding transcription activator 2)
- TMED6 (transmembrane p24 trafficking protein 6)
- PCDHAC1 (protocadherin alpha subfamily C, 1)
- RAPGEF5 (Rap guanine nucleotide exchange factor 5)
- SHISA4 (shisa family member 4)
- UBXN11 (UBX domain protein 11)
- MROH9 (maestro heat like repeat family member 9)
- TEX11 (testis expressed 11)
- GLB1L2 (galactosidase beta 1 like 2)
- COL9A2 (collagen type IX alpha 2 chain)
- PRSS3 (serine protease 3)
- CASQ1 (calsequestrin 1)
- FAM8A1 (family with sequence similarity 8 member A1)
- GOLGA8R (golgin A8 family member R)
- PKLR (pyruvate kinase L/R)
- CHST1 (carbohydrate sulfotransferase 1)
- DES (desmin)
- RASGRP1 (RAS guanyl releasing protein 1)
- LPIN3 (lipin 3)
- ERBB4 (erb-b2 receptor tyrosine kinase 4)
- AMFR (autocrine motility factor receptor)
- TOGARAM2 (TOG array regulator of axonemal microtubules 2)
- FBLL1 (fibrillarin like rRNA 2'-O-methyltransferase 1)
- NUF2 (NUF2 component of NDC80 kinetochore complex)
- GNAI1 (G protein subunit alpha i1)
- CHST4 (carbohydrate sulfotransferase 4)
- TMEM255B (transmembrane protein 255B)
- SIRT4 (sirtuin 4)
- GLP1R (glucagon like peptide 1 receptor)
- CHMP6 (charged multivesicular body protein 6)
- APOLTP (apolipoprotein lipid transfer particle homolog)
- STARD7 (StAR related lipid transfer domain containing 7)
- ALDH1A1 (aldehyde dehydrogenase 1 family member A1)
- IGSF6 (immunoglobulin superfamily member 6)
- TOX4 (TOX high mobility group box family member 4)
- SPRY3 (sprouty RTK signaling antagonist 3)
- CASTOR2 (cytosolic arginine sensor for mTORC1 subunit 2)
- EVI5L (ecotropic viral integration site 5 like)
- MYL6B (myosin light chain 6B)
- MARVELD3 (MARVEL domain containing 3)
- NUDT11 (nudix hydrolase 11)
- RAB38 (RAB38, member RAS oncogene family)
- DAB2 (DAB adaptor protein 2)
- AFAP1L1 (actin filament associated protein 1 like 1)
- LHCGR (luteinizing hormone/choriogonadotropin receptor)
- A2ML1 (alpha-2-macroglobulin like 1)
- TUBA8 (tubulin alpha 8)
- TM4SF18 (transmembrane 4 L six family member 18)
- PBRM1 (polybromo 1)
- ZNF519 (zinc finger protein 519)
- SRGAP2B (SLIT-ROBO Rho GTPase activating protein 2B)
- TRUB2 (TruB pseudouridine synthase family member 2)
- STX5 (syntaxin 5)
- RFX8 (regulatory factor X8)
- STAT6 (signal transducer and activator of transcription 6)
- PILRB (paired immunoglobin like type 2 receptor beta)
- SEC22B (SEC22 homolog B, vesicle trafficking protein)
- MED25 (mediator complex subunit 25)
- WDHD1 (WD repeat and HMG-box DNA binding protein 1)
- ALOX12 (arachidonate 12-lipoxygenase, 12S type)
- H2AC13 (H2A clustered histone 13)
- CES2 (carboxylesterase 2)

Gene list: STON2
stonin 2. This gene encodes a protein which is a membrane protein involved in regulating endocytotic complexes. The protein product is described as one of the clathrin-associated sorting proteins, adaptor molecules which ensure specific proteins are internalized. The encoded protein has also been shown to participate in synaptic vesicle recycling through interaction with synaptotagmin 1 required for neurotransmission. Multiple transcript variants encoding different isoforms have been found for this gene. [provided by RefSeq, Jan 2012] (NCBI Entrez Gene Database, 85439)
